Set: BRD-K79222491_2-morpholino-9-(thiophen-3-yl)-N-((5-(trifluoromethyl)-1H-benzo[d]imidazol-2-yl)methyl)-9H-purin-6-amine_VCAP_6.0_h_10.0_um
Species: Homo sapiens
Database: Harmonizome dataset LINCS L1000 CMAP Signatures of Differentially Expressed Genes for Small Molecules
Set type: small molecule perturbation
Association: gene-small molecule associations by differential expression of gene following small molecule perturbation
Measurement: gene expression by L1000 assay

Increased expression (129):
ID1, PSMB9, CCL2, H4C3, ASAH1, ANPEP, KLF5, PENK, UBE2S, NR4A1, BEX1, CCN2, ABAT, AQP1, EMP1, MAB21L2, ALDH5A1, HES1, IFITM3, MFAP5, DUSP5, NR4A2, KDM5D, TIMP3, HMGA1,
FABP1, PPT2, CCL8, SFTPC, IGF2BP3, MAPK1IP1L, ACP5, GPER1, NT5E, TSPAN8, SORD, MAOA, VAV3, BRD2, MXI1, BAG6, IFI6, TSPAN7, SCD, RAI2, L1CAM, MATN2, PLAUR, SAT1, KLF6,
CKAP4, ATF3, FGFR4, PTP4A1, ISG15, GC, SCG2, STK17B, JUP, DCN, CLIC1, FOSB, DDC, CTSL, SERPINE2, OLFM4, NR4A3, ACLY, SRSF6, PRAME, HMGCS2, RDH11, CHGB, FZD7, IFI44L,
COLEC11, LAMP1, IGFBP2, TOX3, MAFB, CHL1, SKAP2, COL1A2, EGR1, DPYSL3, SLC2A3, MAGEA3, DDIT4, TUBB2A, PCK1, COL3A1, DAXX, CD24, TUBB2B, DUSP6, MAGEA6, CD46, CDK5R1, CYB5A, PRR7,
APLP2, SOX4, ADIRF, RSAD2, EGR3, ABCG2, F12, ACOT7, GPM6A, CUTA, CPM, DDX3Y, KCNJ15, H1-2, SUCLG2, GADD45B, FRZB, EIF1AY, 1060P11.3, CTSZ, TMEM14B, AGPAT1, KLF10, SGPP1, IFITM1,
C7, CYP4B1, CDH1, JUND

Decreased expression (68):
ABCF3, ABL1, ALDH3A1, AUTS2, BID, CANT1, CBX5, CCND2, CDC25A, CDK6, CORO1A, CRABP2, CRK, CSK, CX3CR1, DHRS7B, EIF1AX, GEM, GINS1, GINS2, GTF2E2, GTPBP4, IFNGR1, IGFBP5, IGHMBP2,
IGKC, IGL, KAT6A, MACF1, MCM10, MTCL1, NET1, NIBAN1, NR2F2, NRIP1, NUP62, OXTR, PAK4, PCLAF, PI3, POP4, POU2AF1, PUDP, RAD51C, RAE1, RFC2, RMI1, SIRPA, SLC7A1, SMAD1,
SMC1A, TASOR2, TCAF1, TFAP2C, TFF1, TIMELESS, TIMM9, TLCD3A, TLE1, TNFRSF10B, TRAPPC3, UMPS, USP22, VGLL4, XIST, ZEB1, ZMYM2, ZNF22
